# CPC004 HA1E 6H-nu7026-10.0

Organism: Homo sapiens
Source: Enrichr library LINCS L1000 Chem Pert
Set type: genes differentially expressed after treatment with a drug or compound
Resource: https://clue.io/

Up-regulated or higher (29):
ZNF821, PTPN21, KCNH6, RSU1, PSMA7, NR3C1, CAPN1, TBC1D31, ATXN1, ENDOU, SYDE1, GRM4, ACO2, IDUA, RETREG2, ALDOA, FGA, CD44, MARK1, EDNRA, DPF2, PSMD9, FMO5, PRG4, C2orf72,
AK2, ZNF862, ANK1, CCNA2

Down-regulated or lower (48):
BRD3OS, NFKBIE, CCNH, REEP4, TIMM9, UBE3C, NALF2, APC2, ALDOB, ATP2B2, ABCA5, ADAP1, DPYD, HMOX1, CAV1, NOP14-AS1, ZNF10, ESR1, DHRS7, ARHGAP11A, RALGDS, DSN1, ACBD3, ANK1, CORIN,
TCP11L1, BZW1, EFHD1, MTHFD2, CLDN7, GET1, LDAH, CD28, RREB1, BATF, DDO, ICOS, DTNB, BPI, EDA2R, CYLD, PKLR, JTB, ARID5B, AQP1, LHCGR, CR2, ABHD2
